LJP006 HME1 3H-PI-103-0.37
Homo sapiens, Enrichr library LINCS L1000 Chem Pert

Set type: genes differentially expressed after treatment with a drug or compound
Resource: https://clue.io/

Up-regulated or higher (85):
ABHD4, ABLIM1, ADD3, ADGRG6, ANXA1, APOD, ARID5B, ATF3, ATF4, AXIN1, BCL6, BIRC2, BTG1, CBR3, CCNG2, CD55, CDC42BPA, CDKN1C, CEP57, CHIC2, CHL1, CHN2, CITED2, CRYAB, CTH,
CTSS, DDIT3, DNAJB2, DUSP6, EAPP, EFNA1, EGR1, ELOVL2, FOSB, FXYD2, FZD6, GPC3, GPER1, GPM6B, HBP1, HMGB2, HOXA5, HSPA6, HSPB8, ICAM1, IER5, IGF2BP3, IRF1, ITGA10, ITIH5,
ITM2A, KDM3A, KLF6, KLHL21, LETMD1, LGALS3, LMO2, LRRFIP1, MAFF, MEF2A, MEF2C, NBPF10, NPY1R, OLFML2A, PPP1R15A, PTN, RIOK3, SAT1, SUN1, SWAP70, TANK, TFPI, TGIF1, TMEM47, TMT1A,
TNFSF10, TSC22D3, VAV3, VNN1, WASHC4, WIPI1, WSB1, YPEL5, ZNF277, ZNF451

Down-regulated or lower (55):
- PPIF (peptidylprolyl isomerase F)
- EPB41L4B (erythrocyte membrane protein band 4.1 like 4B)
- LEPROTL1 (leptin receptor overlapping transcript like 1)
- GPR183 (G protein-coupled receptor 183)
- PCP4 (Purkinje cell protein 4)
- GREM1 (gremlin 1, DAN family BMP antagonist)
- HNRNPA0 (heterogeneous nuclear ribonucleoprotein A0)
- RRS1 (regulator of ribosome synthesis 1)
- SPRR1A (small proline rich protein 1A)
- CCND1 (cyclin D1)
- THBD (thrombomodulin)
- ARL4C (ARF like GTPase 4C)
- IL1R2 (interleukin 1 receptor type 2)
- LRRC15 (leucine rich repeat containing 15)
- CCNE2 (cyclin E2)
- LAPTM4B (lysosomal protein transmembrane 4 beta)
- NETO2 (neuropilin and tolloid like 2)
- PI3 (peptidase inhibitor 3)
- CCL19 (C-C motif chemokine ligand 19)
- AQP9 (aquaporin 9)
- DIPK1A (divergent protein kinase domain 1A)
- PFN2 (profilin 2)
- CPA3 (carboxypeptidase A3)
- CSTA (cystatin A)
- MAT2A (methionine adenosyltransferase 2A)
- SYNCRIP (synaptotagmin binding cytoplasmic RNA interacting protein)
- HMGA2 (high mobility group AT-hook 2)
- KRT8 (keratin 8)
- IL1RN (interleukin 1 receptor antagonist)
- ATP6V0E1 (ATPase H+ transporting V0 subunit e1)
- SLC39A14 (solute carrier family 39 member 14)
- HAS2 (hyaluronan synthase 2)
- FASTKD5 (FASTK mitochondrial RNA regulator 5)
- LAMP3 (lysosome associated membrane protein 3)
- TCFL5 (transcription factor like 5)
- PODXL (podocalyxin like)
- DDIT4 (DNA damage inducible transcript 4)
- NOP16 (NOP16 nucleolar protein)
- GEMIN4 (gem nuclear organelle associated protein 4)
- CDC25A (cell division cycle 25A)
- SLC7A11 (solute carrier family 7 member 11)
- LEF1 (lymphoid enhancer binding factor 1)
- YTHDF1 (YTH N6-methyladenosine RNA binding protein F1)
- JMJD6 (jumonji domain containing 6, arginine demethylase and lysine hydroxylase)
- CH25H (cholesterol 25-hydroxylase)
- ADO (2-aminoethanethiol dioxygenase)
- IL1B (interleukin 1 beta)
- KRT5 (keratin 5)
- FERMT1 (FERM domain containing kindlin 1)
- SOX11 (SRY-box transcription factor 11)
- POLR1C (RNA polymerase I and III subunit C)
- CSF2RB (colony stimulating factor 2 receptor subunit beta)
- ACTN1 (actinin alpha 1)
- RANBP6 (RAN binding protein 6)
- S100A8 (S100 calcium binding protein A8)
